Organism: Homo sapiens
Source: Harmonizome dataset Carcinogenome Chemical Perturbation Carcinogenicity Signatures
Set type: small molecule perturbation
Association: gene-small molecule perturbation associations by differential expression of gene following small molecule perturbation
Measurement: gene expression by L1000 assay

Increased expression (48):
KIFBP, CXCL2, MVP, INPP1, TUBB6, SFTPB, PIK3CA, NOTCH1, P4HTM, SQOR, EPN2, RPS6KA1, NUDT9, FHL2, NR3C1, TOMM34, CCL2, RRS1, CTNNAL1, PRR15L, SKIC2, IKZF1, DFFA, CDPF1, ALAS1,
PRKCH, IER3, PSMD2, FPGS, TMEM50A, ICAM1, C2CD2, SOCS2, TERF2IP, TRIB1, EGR1, FOSL1, GLRX, DUSP6, TIMP2, LCN2, ACOT9, EDN1, NVL, CYCS, POLD4, VGLL4, CD40

Decreased expression (56):
- PLEKHJ1 (pleckstrin homology domain containing J1)
- LDHD (lactate dehydrogenase D)
- IARS2 (isoleucyl-tRNA synthetase 2, mitochondrial)
- TCTN1 (tectonic family member 1)
- KDM3A (lysine demethylase 3A)
- ABCB6 (ATP binding cassette subfamily B member 6 (LAN blood group))
- CDC25B (cell division cycle 25B)
- HMGCR (3-hydroxy-3-methylglutaryl-CoA reductase)
- ALDOC (aldolase, fructose-bisphosphate C)
- ANKRD10 (ankyrin repeat domain 10)
- FBXL12 (F-box and leucine rich repeat protein 12)
- CNDP2 (carnosine dipeptidase 2)
- BNIP3 (BCL2 interacting protein 3)
- PGM1 (phosphoglucomutase 1)
- DDIT4 (DNA damage inducible transcript 4)
- SLC7A5 (solute carrier family 7 member 5)
- NRIP1 (nuclear receptor interacting protein 1)
- DERA (deoxyribose-phosphate aldolase)
- SOAT2 (sterol O-acyltransferase 2)
- CEBPA (CCAAT enhancer binding protein alpha)
- RPS4Y1 (ribosomal protein S4 Y-linked 1)
- HMGCS1 (3-hydroxy-3-methylglutaryl-CoA synthase 1)
- ISOC1 (isochorismatase domain containing 1)
- PYCR1 (pyrroline-5-carboxylate reductase 1)
- CCNB2 (cyclin B2)
- CASP7 (caspase 7)
- ITFG1 (integrin alpha FG-GAP repeat containing 1)
- B4GAT1 (beta-1,4-glucuronyltransferase 1)
- GOLT1B (golgi transport 1B)
- GATA4 (GATA binding protein 4)
- ECH1 (enoyl-CoA hydratase 1)
- IDH1 (isocitrate dehydrogenase (NADP(+)) 1)
- LYPLA1 (lysophospholipase 1)
- FASTKD5 (FASTK mitochondrial RNA regulator 5)
- FGFR4 (fibroblast growth factor receptor 4)
- MELK (maternal embryonic leucine zipper kinase)
- SLC37A4 (solute carrier family 37 member 4)
- DENND2D (DENN domain containing 2D)
- SLC5A6 (solute carrier family 5 member 6)
- PHGDH (phosphoglycerate dehydrogenase)
- CGREF1 (cell growth regulator with EF-hand domain 1)
- PANK3 (pantothenate kinase 3)
- CCNA2 (cyclin A2)
- FDFT1 (farnesyl-diphosphate farnesyltransferase 1)
- CHIC2 (cysteine rich hydrophobic domain 2)
- STMN1 (stathmin 1)
- CCKBR (cholecystokinin B receptor)
- PCK2 (phosphoenolpyruvate carboxykinase 2, mitochondrial)
- HECTD4 (HECT domain E3 ubiquitin protein ligase 4)
- BNIP3L (BCL2 interacting protein 3 like)
- G3BP1 (G3BP stress granule assembly factor 1)
- FBXO31 (F-box protein 31)
- UBE3C (ubiquitin protein ligase E3C)
- PSRC1 (proline and serine rich coiled-coil 1)
- SYNE2 (spectrin repeat containing nuclear envelope protein 2)
- PHYHIP (phytanoyl-CoA 2-hydroxylase interacting protein)

Set: CRCGN010_HEPG2_24H:O20
thiram 19.8 um perturbation at 24 h in HEPG2 (Carcinogenome)
